CPC006 A549 6H-fluspirilen-4.21
Homo sapiens, Enrichr library LINCS L1000 Chem Pert

Set type: genes differentially expressed after treatment with a drug or compound
Resource: https://clue.io/

Up-regulated or higher (19):
DSG2, PTK2B, ARID4B, COPS8, NAXD, TAPBPL, PPP2R5B, EP400, LAMB1, GCLC, COPS7B, MPP3, NOTCH1, CDH3, EPS15, ISL1, CR2, INTS9, IGF1R

Down-regulated or lower (14):
DOCK6 CREB1 ANKRA2 CALM1 DDX19A DRAM1 BRD4 CLDN7 PPP2R5A HADHA CDK16 CACNG5 DCUN1D4 DHRS2
